hecogenin-5818
Homo sapiens, Harmonizome dataset CMAP Signatures of Differentially Expressed Genes for Small Molecules

Set type: small molecule perturbation
Association: gene-small molecule associations by differential expression of gene following small molecule perturbation
Measurement: gene expression by microarray

Increased expression (93):
- STS (steroid sulfatase)
- MAPT (microtubule associated protein tau)
- FGF2 (fibroblast growth factor 2)
- DNMT3B (DNA methyltransferase 3 beta)
- TINAGL1 (tubulointerstitial nephritis antigen like 1)
- CNOT4 (CCR4-NOT transcription complex subunit 4)
- GALK2 (galactokinase 2)
- NPTXR (neuronal pentraxin receptor)
- FGFR1 (fibroblast growth factor receptor 1)
- MTM1 (myotubularin 1)
- SCAMP4 (secretory carrier membrane protein 4)
- DCAF8 (DDB1 and CUL4 associated factor 8)
- MYL12A (myosin light chain 12A)
- IFNA14 (interferon alpha 14)
- DEAF1 (DEAF1 transcription factor)
- C2CD2L (C2CD2 like)
- MARK4 (microtubule affinity regulating kinase 4)
- ARL15 (ARF like GTPase 15)
- ELK4 (ETS transcription factor ELK4)
- PTPRN2 (protein tyrosine phosphatase receptor type N2)
- RHOBTB2 (Rho related BTB domain containing 2)
- CASP1 (caspase 1)
- TM2D1 (TM2 domain containing 1)
- APBB2 (amyloid beta precursor protein binding family B member 2)
- ZNF235 (zinc finger protein 235)
- VAMP2 (vesicle associated membrane protein 2)
- RIMBP2 (RIMS binding protein 2)
- MRPS11 (mitochondrial ribosomal protein S11)
- MIIP (migration and invasion inhibitory protein)
- PMS2P3 (PMS1 homolog 2, mismatch repair system component pseudogene 3)
- TSKU (tsukushi, small leucine rich proteoglycan)
- RBPMS (RNA binding protein, mRNA processing factor)
- EMX1 (empty spiracles homeobox 1)
- PID1 (phosphotyrosine interaction domain containing 1)
- ZNF335 (zinc finger protein 335)
- TAGLN3 (transgelin 3)
- ZNF639 (zinc finger protein 639)
- GATA2 (GATA binding protein 2)
- CDKN1C (cyclin dependent kinase inhibitor 1C)
- CSPP1 (centrosome and spindle pole associated protein 1)
- CNOT8 (CCR4-NOT transcription complex subunit 8)
- IKBKE (inhibitor of nuclear factor kappa B kinase subunit epsilon)
- MBL1P (mannose binding lectin 1, pseudogene)
- POU1F1 (POU class 1 homeobox 1)
- PCCA (propionyl-CoA carboxylase subunit alpha)
- CYLD (CYLD lysine 63 deubiquitinase)
- FILIP1L (filamin A interacting protein 1 like)
- GIT2 (GIT ArfGAP 2)
- TNFSF18 (TNF superfamily member 18)
- TTLL5 (tubulin tyrosine ligase like 5)
- NCAPH2 (non-SMC condensin II complex subunit H2)
- FLJ21369
- FRMD4B (FERM domain containing 4B)
- ZNF710 (zinc finger protein 710)
- PAX2 (paired box 2)
- CRELD1 (CRELD disulfide isomerase 1)
- ADCY1 (adenylate cyclase 1)
- FNDC3A (fibronectin type III domain containing 3A)
- IL24 (interleukin 24)
- GRIK5 (glutamate ionotropic receptor kainate type subunit 5)
- NUCB1 (nucleobindin 1)
- CCNG2 (cyclin G2)
- OPRPN (opiorphin prepropeptide)
- CATSPERZ (catsper channel auxiliary subunit zeta)
- PKD2L2 (polycystin 2 like 2, transient receptor potential cation channel)
- VGF (VGF nerve growth factor inducible)
- SIRT3 (sirtuin 3)
- AKR1C2 (aldo-keto reductase family 1 member C2)
- TSFM (Ts translation elongation factor, mitochondrial)
- NCR2 (natural cytotoxicity triggering receptor 2)
- CD79B (CD79b molecule)
- POLR1HASP (POLR1H antisense, pseudogene)
- CASP5 (caspase 5)
- ZNF79 (zinc finger protein 79)
- RBFOX2 (RNA binding fox-1 homolog 2)
- MBD2 (methyl-CpG binding domain protein 2)
- TCL6 (T cell leukemia/lymphoma 6)
- PAIP2B (poly(A) binding protein interacting protein 2B)
- PML (PML nuclear body scaffold)
- LGALS2 (galectin 2)
- PDIA2 (protein disulfide isomerase family A member 2)
- HOXC10 (homeobox C10)
- HPR (haptoglobin-related protein)
- PHC3 (polyhomeotic homolog 3)
- FANCF (FA complementation group F)
- ZNF783 (zinc finger protein 783)
- PANK3 (pantothenate kinase 3)
- GLG1 (golgi glycoprotein 1)
- MRPS12 (mitochondrial ribosomal protein S12)
- SCML2 (Scm polycomb group protein like 2)
- WNT16 (Wnt family member 16)
- SNIP1 (Smad nuclear interacting protein 1)
- OGDHL (oxoglutarate dehydrogenase L)

Decreased expression (100):
ACVR2A, ADAM15, AKR1B1, ANAPC2, APH1B, APLP1, ARL14, ATAD3A, BBS10, BIRC3, BSG, C1orf159, CCDC69, CCNA1, CLDN8, CNKSR1, CNPY3, CNTNAP1, CORT, CPEB1, CXCL3, DDA1, DHRS11, DHX35, DHX38,
DNAJB2, DNAL4, DUSP8, EDEM2, EEF2KMT, ERI3, GABPA, GAMT, GID4, GLDC, GNB1L, GTF3C3, H1-6, H2AC13, H2BC11, HAS2, HDHD3, HOXC13, HSD17B14, HSPA2, IRF9, KRT15, LDAF1, LHPP, LRRC42,
MCRS1, MPP1, MTRF1, MYLK, NDE1, NECAB3, NFIX, NPM3, PAFAH1B2, PALB2, PDZD2, PHACTR4, PLCD1, PPOX, PPP2R1A, PPP6R3, PRR15L, PTCD2, PYCR3, RABL6, RAI2, RNPEPL1, RPH3AL, SERPINB2, SERPIND1,
SLC27A3, SMYD5, SPATA2L, STAC, STAG3L4, STEAP4, TAF13, THOC6, TKFC, TMSB15A, TNFSF12, TNRC6B, TRAF6, TSEN34, UROS, VEGFB, WDR18, ZBTB44, ZDHHC24, ZMYM1, ZNF12, ZNF16, ZNF430, ZNF804A, ZNRD2
